Organism: Homo sapiens
Source: Enrichr library HDSigDB Human 2021
Set type: gene signatures collected for Huntington's disease research
Resource: https://www.hdinhd.org/

Genes (28):
- ATP6AP2 (ATPase H+ transporting accessory protein 2)
- VSIG4 (V-set and immunoglobulin domain containing 4)
- ARL6IP1 (ARL6 interacting reticulophagy regulator 1)
- SNX10 (sorting nexin 10)
- SLPI (secretory leukocyte peptidase inhibitor)
- LGALS3 (galectin 3)
- ARRDC4 (arrestin domain containing 4)
- SLC7A5 (solute carrier family 7 member 5)
- GPC3 (glypican 3)
- GARS1 (glycyl-tRNA synthetase 1)
- TMEM43 (transmembrane protein 43)
- CHAC1 (ChaC glutathione specific gamma-glutamylcyclotransferase 1)
- ICAM1 (intercellular adhesion molecule 1)
- TRIB3 (tribbles pseudokinase 3)
- LRRC75A (leucine rich repeat containing 75A)
- UPK1B (uroplakin 1B)
- FCN2 (ficolin 2)
- MTHFD2 (methylenetetrahydrofolate dehydrogenase (NADP+ dependent) 2, methenyltetrahydrofolate cyclohydrolase)
- CLU (clusterin)
- PACRG (parkin coregulated)
- ASNS (asparagine synthetase (glutamine-hydrolyzing))
- WT1 (WT1 transcription factor)
- C2 (complement C2)
- CLEC4D (C-type lectin domain family 4 member D)
- SLC4A1 (solute carrier family 4 member 1 (Diego blood group))
- SLC7A3 (solute carrier family 7 member 3)
- FCN1 (ficolin 1)
- SCARA3 (scavenger receptor class A member 3)

Gene list: Down-regulated Genes In The Heart Of Dox Treated FRDAkd Mice After 8 Wk Rescue Vs Not Rescued Mice GSE98790
Study: GSE98790
